Organism: Mus musculus
Source: Enrichr library RummaGEO DrugPerturbations 2025
Set type: genes differentially expressed after treatment with a drug or compound
Resource: https://rummageo.com/

Up-regulated or higher (127):
- Ids (iduronate 2-sulfatase)
- Grk5 (G protein-coupled receptor kinase 5)
- Akap3 (A kinase anchor protein 3)
- Gabrg3 (gamma-aminobutyric acid type A receptor, subunit gamma 3)
- Ucp2 (uncoupling protein 2 (mitochondrial, proton carrier))
- Rmdn3 (regulator of microtubule dynamics 3)
- Gprin2 (G protein regulated inducer of neurite outgrowth 2)
- Gcm2 (glial cells missing homolog 2)
- Ctnna1 (catenin alpha 1)
- Hebp2 (heme binding protein 2)
- Psip1 (PC4 and SFRS1 interacting protein 1)
- Rpgrip1l (Rpgrip1-like)
- Galk2 (galactokinase 2)
- Rusf1 (RUS family member 1)
- Igfbpl1 (insulin-like growth factor binding protein-like 1)
- Slc38a1 (solute carrier family 38, member 1)
- Cers4 (ceramide synthase 4)
- Brinp1 (bone morphogenic protein/retinoic acid inducible neural specific 1)
- Telo2 (telomere maintenance 2)
- Rassf6 (Ras association (RalGDS/AF-6) domain family member 6)
- Ush1c (USH1 protein network component harmonin)
- Depdc1a (DEP domain containing 1a)
- Ralgps1 (Ral GEF with PH domain and SH3 binding motif 1)
- Parp10 (poly (ADP-ribose) polymerase family, member 10)
- Atp11a (ATPase, class VI, type 11A)
- Evc2 (EvC ciliary complex subunit 2)
- Kcnab3 (potassium voltage-gated channel, shaker-related subfamily, beta member 3)
- Dusp11 (dual specificity phosphatase 11 (RNA/RNP complex 1-interacting))
- Ikbkg (inhibitor of kappaB kinase gamma)
- Mylk2 (myosin, light polypeptide kinase 2, skeletal muscle)
- Osgin2 (oxidative stress induced growth inhibitor family member 2)
- G2e3 (G2/M-phase specific E3 ubiquitin ligase)
- Fam78a (family with sequence similarity 78, member A)
- Sppl2a (signal peptide peptidase like 2A)
- Smtnl1 (smoothelin-like 1)
- Tbc1d1 (TBC1 domain family, member 1)
- Sema6d (sema domain, transmembrane domain (TM), and cytoplasmic domain, (semaphorin) 6D)
- Mab21l2 (mab-21-like 2)
- Tns3 (tensin 3)
- Asic4 (acid-sensing ion channel family member 4)
- Spta1 (spectrin alpha, erythrocytic 1)
- Gjd3 (gap junction protein, delta 3)
- Zbtb8os (zinc finger and BTB domain containing 8 opposite strand)
- Pfkp (phosphofructokinase, platelet)
- Slc4a5 (solute carrier family 4, sodium bicarbonate cotransporter, member 5)
- Phldb2 (pleckstrin homology like domain, family B, member 2)
- Tssk6 (testis-specific serine kinase 6)
- Fuca2 (fucosidase, alpha-L- 2, plasma)
- Pdk3 (pyruvate dehydrogenase kinase, isoenzyme 3)
- Slc9a9 (solute carrier family 9 (sodium/hydrogen exchanger), member 9)
- Polr3a (polymerase (RNA) III (DNA directed) polypeptide A)
- Ciao2a (cytosolic iron-sulfur assembly component 2A)
- Cnih3 (cornichon family AMPA receptor auxiliary protein 3)
- Sephs2 (selenophosphate synthetase 2)
- Gtf2e1 (general transcription factor II E, polypeptide 1 (alpha subunit))
- Tmem252 (transmembrane protein 252)
- Anapc2 (anaphase promoting complex subunit 2)
- Slc4a2 (solute carrier family 4 (anion exchanger), member 2)
- Mrps23 (mitochondrial ribosomal protein S23)
- Abca9 (ATP-binding cassette, sub-family A member 9)
- Ankra2 (ankyrin repeat family A member 2)
- Wdr35 (WD repeat domain 35)
- Pgm5 (phosphoglucomutase 5)
- Cyria (CYFIP related Rac1 interactor A)
- Lipa (lipase A, lysosomal acid type)
- Mybpc2 (myosin binding protein C, fast-type)
- Mycbpap (MYCBP associated protein)
- Iah1 (isoamyl acetate-hydrolyzing esterase 1 homolog)
- Ndnf (neuron-derived neurotrophic factor)
- Kctd16 (potassium channel tetramerisation domain containing 16)
- Septin6 (septin 6)
- Nudt5 (nudix hydrolase 5)
- Cfap69 (cilia and flagella associated protein 69)
- Rangap1 (RAN GTPase activating protein 1)
- Mt3 (metallothionein 3)
- Ddhd1 (DDHD domain containing 1)
- Cdk6 (cyclin dependent kinase 6)
- Wdr72 (WD repeat domain 72)
- Clba1 (clathrin binding box of aftiphilin containing 1)
- Cacna1h (calcium channel, voltage-dependent, T type, alpha 1H subunit)
- Bend4 (BEN domain containing 4)
- Sla (src-like adaptor)
- Skic3 (SKI3 subunit of superkiller complex)
- Pabir2 (PABIR family member 2)
- Gli1 (GLI-Kruppel family member GLI1)
- Frem2 (Fras1 related extracellular matrix protein 2)
- Armcx4 (armadillo repeat containing, X-linked 4)
- Prrx2 (paired related homeobox 2)
- Tpmt (thiopurine methyltransferase)
- Acp2 (acid phosphatase 2, lysosomal)
- Tnip1 (TNFAIP3 interacting protein 1)
- Olfml2b (olfactomedin-like 2B)
- Ccdc8 (coiled-coil domain containing 8)
- Lrrcc1 (leucine rich repeat and coiled-coil domain containing 1)
- Epn3 (epsin 3)
- Tcp11l1 (t-complex 11 like 1)
- Jam2 (junction adhesion molecule 2)
- Lrfn5 (leucine rich repeat and fibronectin type III domain containing 5)
- Kank2 (KN motif and ankyrin repeat domains 2)
- Tnnt3 (troponin T3, skeletal, fast)
- Baalc (brain and acute leukemia, cytoplasmic)
- Vmac (vimentin-type intermediate filament associated coiled-coil protein)
- Acta2 (actin alpha 2, smooth muscle, aorta)
- Acbd5 (acyl-Coenzyme A binding domain containing 5)
- Man1a (mannosidase 1, alpha)
- Gpr119 (G-protein coupled receptor 119)
- Plin3 (perilipin 3)
- Kcnn3 (potassium intermediate/small conductance calcium-activated channel, subfamily N, member 3)
- Kcne1 (potassium voltage-gated channel, Isk-related subfamily, member 1)
- Pdzd2 (PDZ domain containing 2)
- Plekha7 (pleckstrin homology domain containing A7)
- Arc (activity regulated cytoskeletal-associated protein)
- Tm7sf3 (transmembrane 7 superfamily member 3)
- Usp11 (ubiquitin specific peptidase 11)
- Eif2ak3 (eukaryotic translation initiation factor 2 alpha kinase 3)
- Celsr1 (cadherin, EGF LAG seven-pass G-type receptor 1)
- Myef2 (myelin basic protein expression factor 2, repressor)
- Itih5 (inter-alpha-trypsin inhibitor, heavy chain 5)
- Camsap3 (calmodulin regulated spectrin-associated protein family, member 3)
- Tmem97 (transmembrane protein 97)
- Sv2a (synaptic vesicle glycoprotein 2a)
- Atp4b (ATPase, H+/K+ exchanging, beta polypeptide)
- Eppk1 (epiplakin 1)
- Sult2b1 (sulfotransferase family, cytosolic, 2B, member 1)
- Slc25a19 (solute carrier family 25 (mitochondrial thiamine pyrophosphate carrier), member 19)
- Prokr1 (prokineticin receptor 1)
- Rgs12 (regulator of G-protein signaling 12)

Down-regulated or lower (186):
Nrgn Tomm40 Kcmf1 Tfb1m Ndufaf3 Psme4 Glg1 Chac2 Slurp2 Ulk1 Cryab Fam168b Npepl1 Alox5 Pacsin3 Ndufv2 Got2 Nfe2l1 Gng11 Ano5 Naxe Ccn1 Nos1ap Sgcg Arhgef15
Rnf11 Usp24 Osbpl3 Txn2 Rab10 Fabp3 Dhx32 Oat Csde1 Fam20b Rp9 Cdk16 Mkrn2 Tafa5 Arfrp1 Phldb1 Slc35a1 Cdc37 Mpl Mpdz Lgi1 Fam234a Enah Ralgapa2 Asrgl1
Thrb Bcat2 Ube2e3 Akr1b1 Shisa8 Zfp106 Mrpl58 Gng5 Eif4e Pitrm1 Naprt Coq5 Bltp2 Zfp341 Ier3ip1 Mast2 Gp9 Ppp1r13b Pias4 Mrps15 Me1 Nol6 Hsd11b1 Mpig6b Kcna7
Echs1 Pex11b Tsc2 Fam174b Ubr3 Memo1 Cacna2d1 Bcl2l13 Hacd1 Abhd11 Stoml2 Acads Adck1 Ost4 Epm2a Epb41l5 Pdzd8 Smurf1 Ppara Gna12 Sptb Ppp6r2 Map3k4 Flot1 Tollip
KIAA1217 Egf Ppp2r3a Stradb Snrpn Ncoa2 Dennd1a Hdac3 Dpf2 Aamp Trpc4ap Bckdha Galm Tufm B3galnt2 Phyhd1 Irak1 Ank Lpin1 Crybg3 Pdk1 Rab21 Smap2 Tacc2 Grb14
Gfm1 Slc5a6 Prdx3 Sun2 Brd1 Tulp2 Dnajb12 Tmed1 Abca12 Carm1 Tecr Erg Oxnad1 Npepps Flii Tpi1 Tfdp2 Nes Med9 Pdpr Acot13 Sppl2b Myl3 Pex19 Draxin
Ube2r2 Mrpl9 Ndufa10 Naa38 Itga2b Kbtbd13 Ppm1a Ndrg2 Jph1 Ndufs8 Kif21a Mgll Ogfrl1 Homer1 Aco2 Myo5b Tmem200b Lama2 Cdnf Akt1s1 Mxi1 Spsb1 Atp2b3 Ogdh Coa5
Prcc Usp25 Atp8a1 Map3k5 Triobp Hdlbp Scyl1 Zbtb18 Ipo13 Pdgfd Adk

Set: GSE252857 2 V 0 PREDNISONE MOUSE
Study: GSE252857
